# VPS37D

Organism: Homo sapiens
Source: CM4AI KOLF21J CRISPRi Gene Perturbation Atlas, Harmonizome

Up-regulated genes (239):
KHDC1L, H3-5, BMP8A, OR3A1, CORO7, ZNF813, SPI1, HES3, MYOM3, HACD4, ARL4A, GPR26, PCDHB11, NHSL2, C8orf48, CHRNA6, ITGB7, SHE, GPRC5A, TBC1D3L, CRYGN, ZP2, SLCO1C1, LOC112267897, SLC25A53,
MEIOSIN, PNLIPRP3, POU4F1, AGPAT1, MICAL3, RBBP8NL, SRPK3, RHOBTB2, CTRB1, ATF3, KHDC4, MAN1B1, ONECUT1, TCN1, CEBPE, PRSS37, OVOL1, SOX18, PNPT1, TNFSF13, PBOV1, USH1G, LRRC73, GALNT5, HRCT1,
ACOT1, SNX20, ZNF529, ZNF705A, DDX19A, NRIP1, FETUB, PTGER4, SPATA12, UGT2A1, SLITRK2, PRSS51, LUC7L, LY6K, CDK10, GSTO1, FEZ2, IL6, HMGCLL1, SLC12A3, OR52H1, NCR3, EDN2, NXNL1, SLC5A2,
TMEM88, VWA7, HGFAC, MIPEP, GPR52, ACTL10, STK38, FOSL2, THOC1, CD248, EXOSC7, CMSS1, IBSP, REN, LRRC31, SPINK7, LY96, CRYBB2, NEUROD2, PRKAR2B, XKR6, ERAS, HCRTR1, TAF9B, APOH,
TAS2R43, LRG1, FKBP2, CTNNA2, TARM1, C6orf58, ZNF268, PCDHGB5, CLEC4C, COMMD10, SPATA31F1, SPRR2F, PCDHA4, GFI1B, MAPKAPK2, EQTN, WDR87, GJB3, KIAA1210, MEIKIN, HNRNPLL, NRSN1, USH1C, MATN3, FBXL8,
WDR76, TRPM8, KCNC2, RHOJ, COXFA4L2, SLC6A4, PLXNB3, SH3TC2, ERBB2, CCL24, SIGLEC1, VSX1, ERVV-1, ROBO4, HCRTR2, RENBP, EMB, GOLGA8T, FSD1, PTPN4, AP4E1, GABRA6, SYCP2L, S100G, MORC1,
S100Z, ANKRD62, MYH6, C1orf146, MBNL1, RNASE6, DRC7, TPPP2, PRDM16, KLF1, OR51B2, CCR9, NLRP14, KLHL11, NXF2, CATIP, FBXO47, NUGGC, HNF1A, CYFIP1, WFDC6, ACKR1, FAM163A, CFAP97D2, BTNL2,
KRT80, TG, CTSS, FGF7, IL17REL, PRKCQ, SAG, NOG, ALLC, FAM209A, STRA8, CD8A, GPR21, MBOAT4, RMDN2, CFHR5, UBE2D3, CYP4B1, NRN1, PRB4, CCDC17, USP18, DDX53, PTPRD, TAS1R1,
SLC6A20, MS4A7, CELF1, STARD6, KIAA1958, OR56B1, KRABD5, C3AR1, CCL18, OR14J1, C18orf63, CD86, CPLX3, CFAP57, MPIG6B, DEFB136, DPYSL3, DCAF4L1, EPHX4, GRIN3B, C2orf78, ZNF575, SPAG8, CLCA2, PRKRIP1,
CDKN2A, TNRC6C, TMEM120A, TANC1, SCN7A, DLL4, HGD, SPATA18, CASP14, ANKS4B, GLRB, TGFBRAP1, TBCD, GRIA2
